Organism: Mus musculus
Source: Enrichr library RNAseq Automatic GEO Signatures Mouse
Set type: genes differentially expressed between conditions of a GEO RNA-seq study

Up-regulated or higher (250):
Trrap Flna Shmt2 Ctnna1 Dmwd Rpl29 Abtb2 Rbm33 Klf7 Rpl24 Flnc Mmp14 Mapk13 Rpl31 Clip4 Rnf2 Bcat2 Acbd6 Pter Rpl11 Arhgef9 Braf Lman2l Cyp4f13 BC022687
Eif3c Rdh11 Zkscan17 Setd5 Ccdc43 Angptl6 Upp1 P2rx3 Togaram1 Nudt8 Rps10 Rps18 Dennd11 Rasa4 Stk39 Wdr19 Ripor1 Sdccag8 Angel1 Kif13b Rap1gap Stbd1 Gtpbp2 Tmem245 Hdac7
Usp30 Aldh2 Gm15772 Pabpc1 Mical2 Pla2g15 Havcr2 Nhlrc3 Zfp369 Kxd1 Vcl Rad23a Gab2 Apba3 Akt3 Myc Lpin2 Ip6k1 Adissp Pvr Gm13841 Rtkn Nck2 Csrnp2 Ift25
Rad54l2 Mark3 Septin8 Slc25a39 Gli1 Actn1 Bdkrb1 Rbms2 Psmd4 Gm15500 Med13l Cfap298 Rps18-ps5 Eif2b3 Rpl12 Gtf3c1 Myo7a Ctif Cep131 Rab6b Sord Zbtb17 Syne3 Ripor3 Tmbim1
Myo9b Ehmt2 Hpcal1 Yaf2 Rpl26 Dusp5 Med12 Rpl36 Grk2 Eef1a1 Plekha5 Vdac2 Rpl9 Arhgef2 Bltp3b Gse1 Abcd4 Mras Dlg4 Rcor1 Gm10275 Arih1 Syngap1 Rpl6 Rexo1
Dbndd2 Ttc7b Mid2 Mef2d Myof Itgb7 Kcmf1 Mink1 Vps51 Pex14 Dennd4c Dlg5 Chd4 Myo1e Tmcc3 Slc38a7 Abcc1 Etv5 Gata4 Clk3 Nbas Tgfb3 Rpl7a Exoc2 Pard3
Fzd4 Zc3h6 Acvr1b Arsa Agfg1 Gramd1a Cpne1 Ubqln1 Fosb Srp68 Nhsl3 Pex3 Carm1 Map3k4 Tln1 Pla2g4a Ube2r2 Eif3d Pycr1 Piezo1 Dagla Praf2 Eif4b Rap1gap2 Idh2
Mical3 Reps1 Kpna6 Tmem161a Tmem63b Meak7 Ahcyl1 Adat2 Rsf1 Tgif1 Ddr1 Vps37b Dap3 Tnfrsf1a Acadl Ktn1 Tbl1x Zmym3 Limk2 Dync1i2 Slk Lars1 Stoml2 Rps14 Eif3e
Col4a2 Mthfd2 Tcaf1 Git1 Bzw2 Mpi Klhdc10 Ostf1 Rpl7 Miip Ubr2 Ehbp1 Spire1 Myo10 Mprip Cast Rpl4 Ptk2b St6galnac4 Mib2 Cryz Rubcn Capn2 Serpinb6a Rps27a
Dnmt3a Myh9 Baiap2 Pck2 Lcor Ncor1 Wiz Hsp90ab1 Fbxl19 Fgd1 Zfp174 Zfp775 Psmd11 Hspa9 Gm8210 Vasp Mast2 Rala Slc2a8 Rps24 Klc2 Dync2i1 Coasy Paqr7 Rras

Down-regulated or lower (250):
Magohb, Prpf4, Ppil1, Tyms, Ifi27, Dio2, Tpbg, Usp49, Crtc1, Rnf168, Lsm2, Pih1d1, Wdr4, Dnajb11, Coq10b, Golga1, Zfp992, Wdr53, Polr3k, Gdf11, Tmem33, Rbks, Ung, Mepce, Cenpq,
Tmem198, Rab35, Mrgpre, Ncbp2, Fkbp2, Kdg4, Col14a1, Pwwp2a, Nop58, Kcnk2, Tcf19, Cyb5d1, Rcl1, Mgme1, Star, Rpp14, Lamtor3, Larp7, Apex1, Pdrg1, Cdk2, Gabpb2, 2810021J22Rik, Csn3, Atp1b3,
Paip2b, Med22, Gba2, Tincr, Txnl4b, Gemin4, Trim21, Slx4, Rab8a, Fen1, Dbr1, Nt5c2, Rpa2, Fastkd3, Epb41l4a, Tra2a, Fbxo9, Nubp2, Tmprss11f, Actl6a, Ndufa11, Pcna, Unc50, Toe1, Pgp,
Dusp14, Snrpb, Khdrbs2, Synpr, Coq7, Tmem14c, Pbdc1, Dek, Apol9a, Samhd1, Coa7, Fam32a, Cstb, Xaf1, Zfp866, Vma22, Rbmxl1, Wdr77, Cenph, Yipf5, Slbp, Diablo, Rpp38, Rps6kb1, Miga1,
Tmem18, Dph2, Tbccd1, Ssna1, Orc5, Bud31, Emc8, Ercc6l2, Tmed7, Erap1, Cp, Sco1, Magoh, Mns1, Ebag9, Hat1, Kti12, Tspyl4, Nifk, Mrpl49, Zfp251, Slc16a8, Alyref, Fam133b, Dna2,
Maff, Ldah, Dtwd2, Slc25a44, Hnrnph2, Cgas, Dnajc5, Uck1, Eny2, Flvcr1, Klhdc7a, Anapc13, Tmx1, Tlr4, Shmt1, Cisd2, Akap8, Trp53inp2, Anapc4, Slfn9, Ppm1d, Polr3b, E2f6, Bbip1, Myg1,
Eif1ad, Ccar1, Map2k7, Tigd3, Apobec3, Lgr6, Imp4, Slc38a2, Bzw1, Nxt1, Kbtbd4, Rad51ap1, Armc6, Lpxn, Zfp248, Dhfr, Pdia3, Mkks, Gnat2, Smpd4, Utp6, 9930012K11Rik, Rtp3, Saysd1, Jmjd6,
Fancm, Ttpal, F13a1, Rnf223, Brd9, Amigo3, Prkag1, Pam, Pdf, Cpsf7, Pcyox1l, Ifit3, Zc3h8, Mmgt1, Nolc1, Rbm4b, Eif4a3, Mrps12, Map1lc3a, Gpx1, Trappc2b, Efcab5, Dut, Isg20l2, Tmem97,
Ttll11, Ptrh2, Ifit3b, 4930486L24Rik, Nup35, Apol9b, Dck, Exo1, Trim65, Taf12, Mapk8, Hells, Cdc6, Gbe1, Dnajc9, Nop10, Skida1, Kdm8, Oard1, Sec62, Cdk2ap2, Eif1a, Apobec1, Gins3, Gpr180,
Dclre1b, Bclaf1, Slc35a5, Aimp2, Sf3a3, Vipas39, Ercc6l, Pex12, Polr2d, Akap1, Sfxn2, Fignl1, Mrps6, Atg101, N4bp2, Nfatc2ip, Srsf7, Pola2, Ndufb2, H3f3b, Ebna1bp2, Mcm4, Nfyc, Mettl25, Gbp2

Gene list: Cytosolic Phospholipase A2 Tlr GSE138026 1
Study: GSE138026
